Gene set: CPC001 HCC515 24H-bw-b 70c-10.0
Species: Homo sapiens
Database: Enrichr library LINCS L1000 Chem Pert
Set type: genes differentially expressed after treatment with a drug or compound
Resource: https://clue.io/

Up-regulated or higher (79):
- SYT1 (synaptotagmin 1)
- NSDHL (NAD(P) dependent 3-beta-hydroxysteroid dehydrogenase NSDHL)
- KBTBD11 (kelch repeat and BTB domain containing 11)
- LY75 (lymphocyte antigen 75)
- RAB11B (RAB11B, member RAS oncogene family)
- ITGB3 (integrin subunit beta 3)
- CD80 (CD80 molecule)
- PMPCA (peptidase, mitochondrial processing subunit alpha)
- TBC1D1 (TBC1 domain family member 1)
- COPS8 (COP9 signalosome subunit 8)
- CCKBR (cholecystokinin B receptor)
- HUS1 (HUS1 checkpoint clamp component)
- LSM14A (LSM14A mRNA processing body assembly factor)
- IGHM (immunoglobulin heavy constant mu)
- KLK2 (kallikrein related peptidase 2)
- USP6NL (USP6 N-terminal like)
- ITGA4 (integrin subunit alpha 4)
- PMP22 (peripheral myelin protein 22)
- PRY (PTPN13 like Y-linked)
- EPS8 (EGFR pathway substrate 8, signaling adaptor)
- ST3GAL6 (ST3 beta-galactoside alpha-2,3-sialyltransferase 6)
- CGREF1 (cell growth regulator with EF-hand domain 1)
- FBXO24 (F-box protein 24)
- ARSD (arylsulfatase D)
- KPNB1 (karyopherin subunit beta 1)
- PPP2R5B (protein phosphatase 2 regulatory subunit B'beta)
- SFI1 (SFI1 centrin binding protein)
- ITPK1 (inositol-tetrakisphosphate 1-kinase)
- PATJ (PATJ crumbs cell polarity complex component)
- NTRK2 (neurotrophic receptor tyrosine kinase 2)
- ABI2 (abl interactor 2)
- EI24 (EI24 autophagy associated transmembrane protein)
- UCP3 (uncoupling protein 3)
- RNF167 (ring finger protein 167)
- TCP11L1 (t-complex 11 like 1)
- ADGRG1 (adhesion G protein-coupled receptor G1)
- ALOX5AP (arachidonate 5-lipoxygenase activating protein)
- PLPBP (pyridoxal phosphate binding protein)
- CCND2 (cyclin D2)
- HAVCR1 (hepatitis A virus cellular receptor 1)
- PAGR1 (PAXIP1 associated glutamate rich protein 1)
- SYT11 (synaptotagmin 11)
- AP1S1 (adaptor related protein complex 1 subunit sigma 1)
- CRTAP (cartilage associated protein)
- MEAK7 (MTOR associated protein MEAK7)
- COPS7B (COP9 signalosome subunit 7B)
- TAPBPL (TAP binding protein like)
- MARS1 (methionyl-tRNA synthetase 1)
- NR2F6 (nuclear receptor subfamily 2 group F member 6)
- AKR1A1 (aldo-keto reductase family 1 member A1)
- TJAP1 (tight junction associated protein 1)
- POLD4 (DNA polymerase delta 4, accessory subunit)
- ANKRD12 (ankyrin repeat domain 12)
- HSPA13 (heat shock protein family A (Hsp70) member 13)
- ZNF365 (zinc finger protein 365)
- FSD1 (fibronectin type III and SPRY domain containing 1)
- TCF20 (transcription factor 20)
- NPM1 (nucleophosmin 1)
- CLCNKB (chloride voltage-gated channel Kb)
- GABBR2 (gamma-aminobutyric acid type B receptor subunit 2)
- FERMT2 (FERM domain containing kindlin 2)
- FOXM1 (forkhead box M1)
- KAT7 (lysine acetyltransferase 7)
- DPF2 (double PHD fingers 2)
- FGA (fibrinogen alpha chain)
- KCNK7 (potassium two pore domain channel subfamily K member 7)
- YME1L1 (YME1 like 1 ATPase)
- P2RY2 (purinergic receptor P2Y2)
- FBXO11 (F-box protein 11)
- BCL7C (BAF chromatin remodeling complex subunit BCL7C)
- TM4SF1 (transmembrane 4 L six family member 1)
- IL16 (interleukin 16)
- FN1 (fibronectin 1)
- LGALS8 (galectin 8)
- NPBWR2 (neuropeptides B and W receptor 2)
- FZD7 (frizzled class receptor 7)
- DTNA (dystrobrevin alpha)
- XK (X-linked Kx blood group antigen, Kell and VPS13A binding protein)
- CH25H (cholesterol 25-hydroxylase)

Down-regulated or lower (55):
- ACYP2 (acylphosphatase 2)
- CBLB (Cbl proto-oncogene B)
- EN1 (engrailed homeobox 1)
- DNAJC1 (DnaJ heat shock protein family (Hsp40) member C1)
- ARHGAP35 (Rho GTPase activating protein 35)
- PARP2 (poly(ADP-ribose) polymerase 2)
- DNTTIP2 (deoxynucleotidyltransferase terminal interacting protein 2)
- STAT5B (signal transducer and activator of transcription 5B)
- PSME2 (proteasome activator subunit 2)
- TFDP1 (transcription factor Dp-1)
- BACH1 (BTB domain and CNC homolog 1)
- ATP6V0C (ATPase H+ transporting V0 subunit c)
- AAK1 (AP2 associated kinase 1)
- CYP3A43 (cytochrome P450 family 3 subfamily A member 43)
- NENF (neudesin neurotrophic factor)
- BRCA2 (BRCA2 DNA repair associated)
- ZNF862 (zinc finger protein 862)
- APOA1 (apolipoprotein A1)
- TRAM2 (translocation associated membrane protein 2)
- ALDH6A1 (aldehyde dehydrogenase 6 family member A1)
- BMP2K (BMP2 inducible kinase)
- GPX1 (glutathione peroxidase 1)
- GRAMD1C (GRAM domain containing 1C)
- BTNL8 (butyrophilin like 8)
- CTBP2 (C-terminal binding protein 2)
- RPN1 (ribophorin I)
- SIKE1 (suppressor of IKBKE 1)
- CEBPE (CCAAT enhancer binding protein epsilon)
- CREBZF (CREB/ATF bZIP transcription factor)
- TACC2 (transforming acidic coiled-coil containing protein 2)
- WDR26 (WD repeat domain 26)
- SH3BP5 (SH3 domain binding protein 5)
- CIB2 (calcium and integrin binding family member 2)
- LYRM1 (LYR motif containing 1)
- CDV3 (CDV3 homolog)
- ATF7IP (activating transcription factor 7 interacting protein)
- ADAMTS7 (ADAM metallopeptidase with thrombospondin type 1 motif 7)
- HROB (homologous recombination factor with OB-fold)
- CENPS (centromere protein S)
- CALU (calumenin)
- DCAKD (dephospho-CoA kinase domain containing)
- CYP2D6 (cytochrome P450 family 2 subfamily D member 6 (gene/pseudogene))
- CADM4 (cell adhesion molecule 4)
- EGFR (epidermal growth factor receptor)
- APOC4 (apolipoprotein C4)
- RAP1GAP (RAP1 GTPase activating protein)
- ATF4 (activating transcription factor 4)
- KDELR2 (KDEL endoplasmic reticulum protein retention receptor 2)
- ASGR2 (asialoglycoprotein receptor 2)
- ERBB3 (erb-b2 receptor tyrosine kinase 3)
- CDKL5 (cyclin dependent kinase like 5)
- HDHD5 (haloacid dehalogenase like hydrolase domain containing 5)
- AP1M2 (adaptor related protein complex 1 subunit mu 2)
- TOP2A (DNA topoisomerase II alpha)
- DNAAF2 (dynein axonemal assembly factor 2)
